Gene list: S1pr2 KO mouse GSE7191 sample 2552
Species: Mus musculus
Database: Enrichr library Gene Perturbations from GEO
Study: GSE7191
Set type: genes differentially expressed after knockdown, knockout, mutation or overexpression of the named gene
Resource: http://www.ncbi.nlm.nih.gov/geo/

Up-regulated or higher (388):
Ywhaz Slc35b1 Snhg11 Trir Agrn Ybx1 Ly6a Fscn1 Syt11 Cct7 Surf4 Abr Plk2 Aco2 Atp13a2 Fkbp2 Abhd8 Tsc22d1 Pcdhga10 Tuba4a Pfdn2 Jph3 Jkamp Atp6v1a Pura
Ppp2r1a Map1s Adgrb1 Pabpn1 Cadm1 Hdac6 Gtf2i Ap2m1 Ldha Nfix Thra Top1 Alas1 Arhgef7 Tsen34 Trim28 Cacna1a Hpca H1f2 Srsf9 Cpne6 Gabrb1 Ndufc1 Mobp Efna3 Mal
Camk2b Clptm1 Pld3 Ssr3 Cplx1 Fxyd1 Sh2b1 Pabpc1 BC094435 Csnk1a1 Clu Tpt1 Tsc22d4 Klc2 Aldoc R3hdm1 Kcnq2 Rnf10 Rgs14 Rbp1 Rxrb Atp5mk Mrps34 Laptm4b Calm3
Rogdi Chchd10 Cog6 Git1 Txn1 Hnrnpm Psd Mypop MARC2 Itm2b Klc1 Cpe Gabarap Cntn1 Spns1 Aup1 Ina Srsf2 Reep5 Slc22a17 Dync1h1 Gapdh Atp6v0b Get3 Gdi1
Eno1b Serpina3n Prdx1 Snrk Ttr Enpp2 Kif1a Hbb-b1 Maged1 Arhgap39 Leng8 Npy Mapk8ip3 Bsg Prkcg Uqcrc1 Sf3a2 Sptbn2 Prdx5 Pgk1 Pptc7 Sdc4 Tmem50b Psmd1 B4galt6
Ppp3ca Capzb Pdhb Hba-a1 Mxd4 Bdnf Sncb Sgta Htra1 Ptprn Gria2 Ubap2 Smim48 Pdia6 Cd99 Myh9 Tspyl1 Slc32a1 Calm1 Nsmf Arf1 Tuba1a Extl3 Ankrd46 Wfs1
Aamp Eef1a2 Arl6ip1 Cltc Grin1 Ubr4 Skp1 Lrp1 Ddx39b Ddx5 Sult4a1 Tmsb4x GM19558 Thy1 Pdxk Nicol1 Cnih2 Plppr2 Scn1b Tspan7 Tcf4 Retreg2 Akt2 Hap1 C1qa
Arglu1 Prkcsh Park7 Atp6v0a1 Fbxw7 Aldoa Apoe Pisd Apbb1 Cplx2 Ly6h Ankrd10 BC026585 Pdha1 Kcnj11 Ppp3r1 Gnb2 Lamp1 Id2 Ctsd Eid1 Pfkm Anxa5 2410002F23Rik Ly6e
Ywhah Itpk1 Abca2 Kl Epn1 Grina Dnm1 Dnaaf10 Cldn5 Usp19 Gria1 Slc3a2 Rtn1 Parg Aplp2 Timm13 Syt5 Cx3cl1 Itpkb Carm1 H3f3b Akap8l Snrpa Rnf14 Mlf2
Kcnab2 Ufd1 Arl6ip5 Tubb4a Gabarapl1 Mt3 Trpc4ap Capns1 Olfm1 Ly6c1 Septin5 Cox7a2 Rnf167 Snx3 Grb2 Hsp90b1 Zmynd11 Nherf1 Mt1 Srrt Rangap1 Tmem119 Cic Ifi27 Cd81
Rnf5 Cyb561 Hspa8 Sod1 Stxbp1 Hspa5 Zbtb20 Ckb Nt5dc3 Rnf112 Atp1a2 Actl6b Cst3 2900097C17RIK Pcsk1n Gaa Gpc1 Ctnnd2 Ndrg2 Atp6v0c Icam5 Chd4 Eif2ak1 Ncdn Chpf
Atp5mj Gtf3c1 Coro2b Rab4b Spock1 Tmed2 Dnajb2 U2af1 Fkbp5 Csnk1e Cmip Ptov1 Tnp1 Ube2l3 Prmt1 Nomo1 Dbndd2 Hip1r Hsph1 Arl2bp Wdr13 Tro Bin1 Rac1 Nrgn
H3f3a Gas6 Usp21 Pigs Vamp2 Slc1a4 Igfbp2 Itm2c Tspan5 Tmsb10 Usp22 Arhgef25 Rgs3 Gabbr1 Arf3 Rasgrf1 Mbtps1 Ramp2 Clcn4 Ewsr1 Rhob Pltp Fkbp1a Calb1 Pfkl
Rtl6 Atp1b3 Saraf Tmem259 Gpr162 Nav2 Fgfr1 Sst Fth1 Glg1 Apod Atp5if1 Dpp8 Mt2 Sowaha Gfap Arpc2 Lypla2 Wdr83os Ndufs2 Eng Senp3 Spop Srsf5 Dctn1
Tef Nfe2l1 Azin1 Inpp5j Nnat 2310061I04Rik Igf2 Rap1gds1 Eef2 Sdhd Col4a2 Cfl1 Gpd2 H2bc4 Eif3c Mast3 Sgpp1 Uba5 Atp9a Atp6v0d1 Sem1 Gdf1 Ran Smap2 Wbp1
Zmiz2 Gatm Psmd5 Pnkd Ntsr2 Ylpm1 Ctsl Erdr1x Pea15a Hsp90ab1 C4a Tspan33

Down-regulated or lower (212):
A4galt Actg1 AI413582 Akr1a1 Ap1ar Ap2b1 Ap4s1 App Atf4 Atp1a1 Atp5c1-ps Atp5f1c Atp5po Atp6v1c1 Atp6v1e1 B2m Basp1 BC031181 Bud31 Clk1 Cops6 Cox5b Cox6a1 Cox7b Cox7c
Cript Crmp1 Cstpp1 Ddit4 Dlg4 Dusp1 Dync1i1 Dynll1 Dynll2 Dynlt1a Eef1a1 Egr1 Eif1b Eif3k Eif4a2 Elob Emd Epn2 Errfi1 Fkbp1b Fos Gm10221 Gm10709 Gm11353 Gm15772
GM20341 Gm6570 Gnas Gng3 Gpx4 Gsk3a Gstp1 Hif1a Higd2a Hint1 Hk1 Hmox1 Hsbp1 Hsp90aa1 Isca1 Junb Kcna1 Kdelr1 Kmt5a Lancl1 Lmo4 Lta4h Marchf6 Mef2d Mfge8
Mgst3 Mllt11 Morf4l1 Psap Mycbp2 Myl12a Myl12b Nacc2 Nckap1 Ndfip1 Ndrg4 Ndufa11 Ndufa9 Ndufb3 Ndufb5 Ndufs5 Nell2 Ngef Nop10 Nop53 Npy2r Nr4a1 Nrep Nsf Nudt3
Oaz1-ps Paqr7 Pclo Per1 Pja1 Plekhb2 Ccn3 Pnck Pnrc1 Polr2g Polr2j Ppia Ppp2r2b Prkacb Prnp Psmb3 Psmc6 Psmd14 Psmd9 Ptgds Ptms Ptprs Qdpr Rab5a Ralb
Rbm3 Resp18 Cck Rnf11 Rpl10 Rpl10a Rpl12-ps1 Rpl13 Rpl18 Rpl19 Rpl21 Rpl22l1 Rpl23a Rpl27a Rpl28 Rpl3 Rpl34 Rpl36 Rpl37 Rpl37a Rpl41 Rpl5 Rpl6 Rpl7a Rpl8
Rplp0 Rplp1 Rps10 Rps11 Rps15a Rps16-ps2 Rps17 Rps18-ps6 Rps19 Rps23 Rps24 Rps26 Rps27a Rps27rt Rps28 Rps3a1 Rps4x Rps5 Rps6 Rps7 Rsrp1 Rtn4 Rundc3a Sdhb Septin7
Serpini1 Sez6 Sgk1 Sirt2 Slc23a2 Slc23a3 Slc4a3 Slc60a1 Slc6a15 Smdt1 Snrpb Snrpd2 Snx10 Sparcl1 Srsf11 Ssrp1 Stmn1 Stx12 Syngr1 Syt1 Timm23 Tle5 Tmem165 Tnpo3 Tradd
Trappc2l Ubb Uqcc2 Uqcr10 Uqcrh Uqcrq Vps26b Vps41 Vsnl1 Ywhab Ywhae Zwint
